Organism: Homo sapiens
Source: Enrichr library LINCS L1000 Chem Pert
Set type: genes differentially expressed after treatment with a drug or compound
Resource: https://clue.io/

Up-regulated or higher (90):
- SNCA (synuclein alpha)
- IDUA (alpha-L-iduronidase)
- LEPR (leptin receptor)
- FUS (FUS DNA/RNA binding protein)
- SMAD3 (SMAD family member 3)
- APEH (acylaminoacyl-peptide hydrolase)
- DNMT3L (DNA methyltransferase 3 like)
- WNT7A (Wnt family member 7A)
- CCNA2 (cyclin A2)
- LMO4 (LIM domain only 4)
- DNAJC6 (DnaJ heat shock protein family (Hsp40) member C6)
- PTGDR (prostaglandin D2 receptor)
- TCP11L1 (t-complex 11 like 1)
- DBI (diazepam binding inhibitor, acyl-CoA binding protein)
- BBIP1 (BBSome interacting protein 1)
- ARHGAP19 (Rho GTPase activating protein 19)
- INTS9 (integrator complex subunit 9)
- CRKL (CRK like proto-oncogene, adaptor protein)
- ATP5F1D (ATP synthase F1 subunit delta)
- CPD (carboxypeptidase D)
- AP1S1 (adaptor related protein complex 1 subunit sigma 1)
- BEX4 (brain expressed X-linked 4)
- ADAMTS7 (ADAM metallopeptidase with thrombospondin type 1 motif 7)
- ZWINT (ZW10 interacting kinetochore protein)
- DYNC1LI2 (dynein cytoplasmic 1 light intermediate chain 2)
- NOS3 (nitric oxide synthase 3)
- ABCA4 (ATP binding cassette subfamily A member 4)
- CMKLR1 (chemerin chemokine-like receptor 1)
- TSPAN3 (tetraspanin 3)
- NR0B2 (nuclear receptor subfamily 0 group B member 2)
- CLCNKB (chloride voltage-gated channel Kb)
- AAGAB (alpha and gamma adaptin binding protein)
- NKAPD1 (NKAP domain containing 1)
- CA4 (carbonic anhydrase 4)
- PLS1 (plastin 1)
- IFT122 (intraflagellar transport 122)
- DNAH6 (dynein axonemal heavy chain 6)
- GRM4 (glutamate metabotropic receptor 4)
- DCAF11 (DDB1 and CUL4 associated factor 11)
- CSNK1G3 (casein kinase 1 gamma 3)
- AAK1 (AP2 associated kinase 1)
- HDAC6 (histone deacetylase 6)
- REEP4 (receptor accessory protein 4)
- NQO2 (N-ribosyldihydronicotinamide:quinone dehydrogenase 2)
- CAPRIN1 (cell cycle associated protein 1)
- ATF2 (activating transcription factor 2)
- CA14 (carbonic anhydrase 14)
- WASHC3 (WASH complex subunit 3)
- SMC1A (structural maintenance of chromosomes 1A)
- ALDH1L1 (aldehyde dehydrogenase 1 family member L1)
- AP3S2 (adaptor related protein complex 3 subunit sigma 2)
- HTR5A (5-hydroxytryptamine receptor 5A)
- DTNA (dystrobrevin alpha)
- HAVCR1 (hepatitis A virus cellular receptor 1)
- WSB2 (WD repeat and SOCS box containing 2)
- NR0B1 (nuclear receptor subfamily 0 group B member 1)
- CD40 (CD40 molecule)
- UTP25 (UTP25 small subunit processome component)
- PPP2R3C (protein phosphatase 2 regulatory subunit B''gamma)
- ITGA7 (integrin subunit alpha 7)
- PAX4 (paired box 4)
- EI24 (EI24 autophagy associated transmembrane protein)
- ISYNA1 (inositol-3-phosphate synthase 1)
- PLCE1 (phospholipase C epsilon 1)
- GLO1 (glyoxalase I)
- ALG8 (ALG8 alpha-1,3-glucosyltransferase)
- MRM1 (mitochondrial rRNA methyltransferase 1)
- SOS2 (SOS Ras/Rho guanine nucleotide exchange factor 2)
- RPA1 (replication protein A1)
- ACTB (actin beta)
- RREB1 (ras responsive element binding protein 1)
- AK2 (adenylate kinase 2)
- NNT (nicotinamide nucleotide transhydrogenase)
- EPHA3 (EPH receptor A3)
- ARID5B (AT-rich interaction domain 5B)
- CAPN10 (calpain 10)
- APOBR (apolipoprotein B receptor)
- APEX1 (apurinic/apyrimidinic endodeoxyribonuclease 1)
- CASP10 (caspase 10)
- OXA1L (OXA1L mitochondrial inner membrane insertase)
- DDX4 (DEAD-box helicase 4)
- NPEPL1 (aminopeptidase like 1)
- UGT8 (UDP glycosyltransferase 8)
- EIF3A (eukaryotic translation initiation factor 3 subunit A)
- CCDC144A (coiled-coil domain containing 144A)
- BRD3OS (BRD3 opposite strand)
- WFDC8 (WAP four-disulfide core domain 8)
- ADH5 (alcohol dehydrogenase 5 (class III), chi polypeptide)
- ACTL7A (actin like 7A)
- RFC5 (replication factor C subunit 5)

Down-regulated or lower (134):
ACOT13, ACSBG1, ACTB, ADAM17, ADAM5, AFF1, ALAD, ALOX12, AMD1, AMH, ANK2, ANKHD1, ANKRD36BP2, ANXA2, APAF1, APOE, APPBP2, ARHGAP25, ARHGDIB, ARHGEF40, ARL1, ARMC8, ARMC9, ARSB, ASB1,
ASB8, ATP5MJ, ATP6AP2, ATP8B4, BABAM2, BAD, BIRC7, BTC, BTN3A1, C2CD2, CACNB1, CALML5, CASP10, CD47, CD84, CD86, CDC16, CDH18, CDKL5, CENPA, CES3, CHD7, CHIC2, CIAO3, CLDN9,
CLOCK, CNIH1, COA1, COASY, COL4A6, COL5A1, CPNE6, DAXX, DBN1, DCAKD, DDOST, DDR1, DDX19A, DEGS1, DEPDC5, DLX4, DPY19L2P2, DUS2, DUSP3, EED, EGFR, EIF4A1, EIF4E2, EIF4G1, EPHA4,
ESRRA, ESS2, FBN1, FCAR, FERMT2, FGF18, FOLH1, FRAT1, FRAT2, FUBP1, GABRG2, GDF2, GFER, GFI1B, GMIP, GMPR2, GNAS, GNB3, GPATCH3, GPR25, GPX7, GRK3, GTF2A1, GTF2H4, GUCA2B,
GUCY1A2, H2AC8, H2BC5, HADHA, HMBS, HMGCR, HMGCS1, HNRNPC, HROB, JMJD6, KIFBP, LAGE3, LINC00652, LINC01565, LSR, MAPKAPK5, MYL9, MYO1F, OXCT1, P4HTM, PSME2, PTPN21, RAC2, RFC2, SACK1E,
SH3BP5, SLC37A4, STAT5B, TFDP1, TIMM17B, TPD52L2, TRIM2, TXNL4B, ZC2HC1C

Gene list: CPC014 PC3 24H-s1019-10.0
